butamben-6266
Homo sapiens, Harmonizome dataset CMAP Signatures of Differentially Expressed Genes for Small Molecules

Set type: small molecule perturbation
Association: gene-small molecule associations by differential expression of gene following small molecule perturbation
Measurement: gene expression by microarray

Increased expression (97):
- ACVR1B (activin A receptor type 1B)
- ADAM17 (ADAM metallopeptidase domain 17)
- AGFG2 (ArfGAP with FG repeats 2)
- ALPK1 (alpha kinase 1)
- ATG3 (autophagy related 3)
- BAZ1B (bromodomain adjacent to zinc finger domain 1B)
- BMP2K (BMP2 inducible kinase)
- BRCA2 (BRCA2 DNA repair associated)
- BSDC1 (BSD domain containing 1)
- BST2 (bone marrow stromal cell antigen 2)
- BTRC (beta-transducin repeat containing E3 ubiquitin protein ligase)
- C14orf93 (chromosome 14 open reading frame 93)
- CASP1 (caspase 1)
- CASP3 (caspase 3)
- CHMP6 (charged multivesicular body protein 6)
- COPS7B (COP9 signalosome subunit 7B)
- CUL4B (cullin 4B)
- CYP2B7P (cytochrome P450 family 2 subfamily B member 7, pseudogene)
- DCAF17 (DDB1 and CUL4 associated factor 17)
- DGKE (diacylglycerol kinase epsilon)
- EAF2 (ELL associated factor 2)
- EPM2A (EPM2A glucan phosphatase, laforin)
- FBXL4 (F-box and leucine rich repeat protein 4)
- FBXO11 (F-box protein 11)
- FH (fumarate hydratase)
- GALK1 (galactokinase 1)
- GMEB1 (glucocorticoid modulatory element binding protein 1)
- GREB1 (growth regulating estrogen receptor binding 1)
- HCN2 (hyperpolarization activated cyclic nucleotide gated potassium and sodium channel 2)
- HMOX1 (heme oxygenase 1)
- IFI6 (interferon alpha inducible protein 6)
- IFT54 (intraflagellar transport 54)
- IL27RA (interleukin 27 receptor subunit alpha)
- IRF9 (interferon regulatory factor 9)
- ISG15 (ISG15 ubiquitin like modifier)
- KCNN1 (potassium calcium-activated channel subfamily N member 1)
- KDELR3 (KDEL endoplasmic reticulum protein retention receptor 3)
- KIAA0040 (KIAA0040)
- KLHL25 (kelch like family member 25)
- KREMEN2 (kringle containing transmembrane protein 2)
- LAMC2 (laminin subunit gamma 2)
- LAMP1 (lysosome associated membrane protein 1)
- MAP2K2 (mitogen-activated protein kinase kinase 2)
- MAP3K12 (mitogen-activated protein kinase kinase kinase 12)
- MAP3K5 (mitogen-activated protein kinase kinase kinase 5)
- MICALL1 (MICAL like 1)
- MPDZ (multiple PDZ domain crumbs cell polarity complex component)
- MUC3B (mucin 3B, cell surface associated)
- NCBP1 (nuclear cap binding protein subunit 1)
- NDUFB8 (NADH:ubiquinone oxidoreductase subunit B8)
- NFE2L3 (NFE2 like bZIP transcription factor 3)
- NID1 (nidogen 1)
- NOD2 (nucleotide binding oligomerization domain containing 2)
- PDE3B (phosphodiesterase 3B)
- PDE4A (phosphodiesterase 4A)
- PGAP1 (post-GPI attachment to proteins inositol deacylase 1)
- PLEKHM2 (pleckstrin homology and RUN domain containing M2)
- PLK4 (polo like kinase 4)
- PLSCR3 (phospholipid scramblase 3)
- PPT2 (palmitoyl-protein thioesterase 2)
- PRKCA (protein kinase C alpha)
- PRKD3 (protein kinase D3)
- PTPN2 (protein tyrosine phosphatase non-receptor type 2)
- QKI (QKI, KH domain containing RNA binding)
- RBL1 (RB transcriptional corepressor like 1)
- RCAN1 (regulator of calcineurin 1)
- RELB (RELB proto-oncogene, NF-kB subunit)
- RETREG1 (reticulophagy regulator 1)
- RNF122 (ring finger protein 122)
- RPS9 (ribosomal protein S9)
- SAP30 (Sin3A associated protein 30)
- SEC14L2 (SEC14 like lipid binding 2)
- SLC25A44 (solute carrier family 25 member 44)
- SLC3A1 (solute carrier family 3 member 1)
- SLC7A11 (solute carrier family 7 member 11)
- SOWAHC (sosondowah ankyrin repeat domain family member C)
- SOX9 (SRY-box transcription factor 9)
- SPINK4 (serine peptidase inhibitor Kazal type 4)
- SPTAN1 (spectrin alpha, non-erythrocytic 1)
- STAG3 (STAG3 cohesin complex component)
- STAT1 (signal transducer and activator of transcription 1)
- TENT5C (terminal nucleotidyltransferase 5C)
- TICAM1 (TIR domain containing adaptor molecule 1)
- TMCC2 (transmembrane and coiled-coil domain family 2)
- TMPRSS3 (transmembrane serine protease 3)
- TRAPPC14 (trafficking protein particle complex subunit 14)
- TSPAN3 (tetraspanin 3)
- UGT2B28 (UDP glucuronosyltransferase family 2 member B28)
- USP27X (ubiquitin specific peptidase 27 X-linked)
- VIPR2 (vasoactive intestinal peptide receptor 2)
- XRCC4 (X-ray repair cross complementing 4)
- ZBTB48 (zinc finger and BTB domain containing 48)
- ZNF286A (zinc finger protein 286A)
- ZNF329 (zinc finger protein 329)
- ZNF573 (zinc finger protein 573)
- ZNF675 (zinc finger protein 675)
- ZSWIM8 (zinc finger SWIM-type containing 8)

Decreased expression (97):
- PODXL2 (podocalyxin like 2)
- CNR2 (cannabinoid receptor 2)
- CYP1A1 (cytochrome P450 family 1 subfamily A member 1)
- RIBC2 (RIB43A domain with coiled-coils 2)
- OR7E156P (olfactory receptor family 7 subfamily E member 156 pseudogene)
- PLD3 (phospholipase D family member 3)
- ZNF205 (zinc finger protein 205)
- S100A4 (S100 calcium binding protein A4)
- RPAP1 (RNA polymerase II associated protein 1)
- IGSF1 (immunoglobulin superfamily member 1)
- ZNF254 (zinc finger protein 254)
- SIRT6 (sirtuin 6)
- SOX3 (SRY-box transcription factor 3)
- CLCN2 (chloride voltage-gated channel 2)
- C6orf47 (chromosome 6 open reading frame 47)
- RNF19A (ring finger protein 19A, RBR E3 ubiquitin protein ligase)
- ANKFY1 (ankyrin repeat and FYVE domain containing 1)
- LCP1 (lymphocyte cytosolic protein 1)
- SYCP2 (synaptonemal complex protein 2)
- SLC35C1 (solute carrier family 35 member C1)
- ADGRE5 (adhesion G protein-coupled receptor E5)
- MEFV (MEFV innate immunity regulator, pyrin)
- MAFB (MAF bZIP transcription factor B)
- PMP22 (peripheral myelin protein 22)
- SUV39H1 (SUV39H1 histone lysine methyltransferase)
- CLASRP (CLK4 associating serine/arginine rich protein)
- AXIN1 (axin 1)
- ASH1L (ASH1 like histone lysine methyltransferase)
- EPHA2 (EPH receptor A2)
- BATF (basic leucine zipper ATF-like transcription factor)
- KDM5C (lysine demethylase 5C)
- MYO1D (myosin ID)
- ZNF248 (zinc finger protein 248)
- CNGB3 (cyclic nucleotide gated channel subunit beta 3)
- AEN (apoptosis enhancing nuclease)
- KLHL21 (kelch like family member 21)
- CAPN5 (calpain 5)
- KIZ (kizuna centrosomal protein)
- H1-3 (H1.3 linker histone, cluster member)
- USP18 (ubiquitin specific peptidase 18)
- KMT5A (lysine methyltransferase 5A)
- VN1R1 (vomeronasal 1 receptor 1)
- VCPIP1 (valosin containing protein interacting protein 1)
- DAPP1 (dual adaptor of phosphotyrosine and 3-phosphoinositides 1)
- FAM53B (family with sequence similarity 53 member B)
- GLS2 (glutaminase 2)
- XAB2 (XPA binding protein 2)
- DSCAM (DS cell adhesion molecule)
- CEMIP2 (cell migration inducing hyaluronidase 2)
- RNF126P1 (ring finger protein 126 pseudogene 1)
- TSPAN14 (tetraspanin 14)
- GLI3 (GLI family zinc finger 3)
- BTF3P12 (basic transcription factor 3 pseudogene 12)
- CYP26A1 (cytochrome P450 family 26 subfamily A member 1)
- TFF2 (trefoil factor 2)
- APBB3 (amyloid beta precursor protein binding family B member 3)
- ARL15 (ARF like GTPase 15)
- IL2 (interleukin 2)
- TPST1 (tyrosylprotein sulfotransferase 1)
- SCGB2A2 (secretoglobin family 2A member 2)
- IL17RA (interleukin 17 receptor A)
- PRR3 (proline rich 3)
- PCSK7 (proprotein convertase subtilisin/kexin type 7)
- BCL11B (BCL11 transcription factor B)
- CCDC186 (coiled-coil domain containing 186)
- MYO1E (myosin IE)
- RAB8B (RAB8B, member RAS oncogene family)
- MITF (melanocyte inducing transcription factor)
- MFSD12 (major facilitator superfamily domain containing 12)
- INO80D (INO80 complex subunit D)
- POMT2 (protein O-mannosyltransferase 2)
- FLVCR2 (FLVCR choline and putative heme transporter 2)
- ZNF442 (zinc finger protein 442)
- GPRASP3 (G protein-coupled receptor associated sorting protein family member 3)
- MED15 (mediator complex subunit 15)
- PDK4 (pyruvate dehydrogenase kinase 4)
- WDR19 (WD repeat domain 19)
- RAB3IL1 (RAB3A interacting protein like 1)
- GLB1L2 (galactosidase beta 1 like 2)
- VGF (VGF nerve growth factor inducible)
- CNKSR1 (connector enhancer of kinase suppressor of Ras 1)
- LMCD1 (LIM and cysteine rich domains 1)
- SMR3A (submaxillary gland androgen regulated protein 3A)
- DRC4 (dynein regulatory complex subunit 4)
- DNAJB2 (DnaJ heat shock protein family (Hsp40) member B2)
- TPST2 (tyrosylprotein sulfotransferase 2)
- ELOVL4 (ELOVL fatty acid elongase 4)
- DGCR11 (DiGeorge syndrome critical region gene 11)
- RTL10 (retrotransposon Gag like 10)
- SND1-IT1 (SND1 intronic transcript 1)
- KCNMB4 (potassium calcium-activated channel subfamily M regulatory beta subunit 4)
- NRGN (neurogranin)
- XRCC3 (X-ray repair cross complementing 3)
- TAOK1 (TAO kinase 1)
- HOXC13 (homeobox C13)
- RGS19 (regulator of G protein signaling 19)
- GTF3C5 (general transcription factor IIIC subunit 5)
